# E4Fad Evaluate Acid Docosapentaenoic GSE156936 1

Organism: Mus musculus
Source: Enrichr library RNAseq Automatic GEO Signatures Mouse
Set type: genes differentially expressed between conditions of a GEO RNA-seq study

Up-regulated or higher (250):
2510002D24Rik, Actr10, Acvr1, Adcyap1, Ahsa1, AK010878, Arl3, Arl6ip5, Arpc5l, Asb4, Atxn7l3b, Bcap31, Bcl6b, Bdnf, Bmal1, Bpnt1, Brinp3, C1ql3, Cap2, Capza1-ps1, Cbln2, Cbln4, Ccdc25, Cct4, Cct8,
Cd99l2, Cdh20, Cdip1, Cdk5r1, Cds1, Cenpv, Chga, Chst15, Clns1a, Cnbp, Col20a1, Col2a1, Cort, Crem, Crh, Crhbp, Csdc2, Cx3cl1, Cxxc5, Ddx59, Dhrsx, Diras2, Dkc1, Dnaaf8, Dnajb5,
Dok5, Dpy19l1, Dynll1, Dynll2, Ecd, Egr3, Ehd3, Enc1, Eno1, Enoph1, Enpp6, Ephx4, Erhrt-ps, Ext1, Fabp7, Fam43a, Fbxo45, Fgfr2, Fhl2, Fosb, Fosl2, Frmpd1, Fscn1, Galnt9, Gask1b,
Gcnt4, Gfra2, Ghitm, Gjc2, Gjd2, Gm10146, Gm13394, Gm21769, Gm28778, Gm5124, Gm5468, Gm7895, Gm7964, Gm8355, Gpr3, Gpr68, Gpr83, Grb2, Grm4, Gskip, H1f11-ps, Hemk2, Hnrnpa1, Hs3st2, Hs3st5,
Hsp90aa1, Hsp90ab1, Hspa8, Hsph1, Hunk, Hyi, Idh3a, Il17ra, Ilf2, Ina, Inava, Inf2, Inhba, Inka2, Insig2, Kat7, Kcnk13, Kcnk2, Kcns2, Kctd9, Kdm1a, Khdrbs3, Klf10, Klhl2, L3hypdh,
Lamp5, Leo1, Lingo1, Lingo3, Lrfn1, Lrrc75a, Fez1, Map6d1, Mapk11, Mcu, Med8, Meox1, Mettl23, Mettl9, Mical2, Micos10, Mpped2, Mrpl19, Mrps33, Myl4, Nab2, Ndfip2, Necap1, Nell1, Neurod2,
Nfil3, Nog, Nol11, Nptx2, Nrep, Nrn1, Nxph3, Ocstamp, Or4d1, Oscp1, Pcdh20, Pcdhgc5, Pde7b, Pes1, Pfkp, Pkd2l1, Pld5, Plk3, Pllp, Plp1, Pmaip1, Rbp4, Pou6f2, Ppfibp2, Prmt6,
Prss16, Prss23, Psg23, Psmg2, Pth2r, Ptprn2, Rab3gap1, Rabggtb, Rabif, Rara, Rasl11b, Rbbp7, Rgs4, Rheb, Cck, Rnasel, Rnd1, Rnf227, Rps12-ps9, Rspo2, Rtn4rl2, Sccpdh, Scg2, Sel1l3, Septin6,
Sertm1, Set, Aig1, Slc23a3, Slc25a14, Slc2a5, Slc38a6, Slc6a9, Smim30, Smu1, Snrpe, Snu13, Snx6, Sorcs3, Spsb1, St3gal5, Stt3b, Synj2, Syt11, Syt13, Tamalin, Timcc, Tmem130, Tmem278, Tmem35a,
Tmem70, Tmprss5, Tnfrsf12a, Trim62, Tspan5, Tusc3, Uap1, Ubald1, Ubash3b, Ube2b, Ugt8a, Unc5b, Vdac2, Vdac3, Vgf, Vipr2, Vmp1, Vti1b, Vxn, Wbp11, Xlr3a, Ywhaq-ps3, Zfp648, Zfp706, Zmynd19

Down-regulated or lower (250):
Nav3 Slc24a4 Kmt2d Col6a3 Man2b2 Carmil1 Amot Tiam1 Hif3a Trpm3 Cavin1 Drosha Ttc28 Tdrd5 Aox3 Cd68 Dmc1 Unc80 Dock8 Lonrf3 Fam163a Ikzf2 Mertk Hmbox1 Phldb2
Rbm47 Hydin Bmp6 Mpzl2 Ptpn13 Liph Hspa2 Scara3 Ahnak Grid2ip H2-DMb1 Gjb2 Vwa5b1 Ston2 Anxa3 Cep250 Fmo2 Sparc Erich3 Pwwp4b Map2k6 Ncf1 Pcdhgc3 Gm5855 Hcar2
Rnase4 Lum Per3 Kif17 Dclre1c Ccbe1 Aass Lat2 Wfikkn2 Dnai1 Slc13a4 Lrrk1 Ston1 Pcnt C1qb St14 Eno1b Etnppl Zfhx3 Atp10a Stard9 Hexb Adgre1 Med13l Fat1
Scnn1a Fmod Tmem119 Mthfd1l Ctsh Trpm1 Rbm3 Rnf213 Clmn Ackr5 Lrrc7 Icosl Plin4 Olfml2a Spata18 Kmt2a Atp6v0d2 Mdn1 Tnrc6b Foxc1 Gvin3 Slc22a6 Trak2 Slc22a8 Eif4g3
Tgfbr3 Dbp Tgfbr2 Ephx1 C1qc Cmklr1 Col1a2 Zbtb7b H2-Ab1 Tnxb Cyp2d22 Dgkh Vcl Csf1r Slc46a3 Serping1 S100a10 Lyst Macf1 Sft2d2 Gapdh Ctnna3 Siglech Ighg2c Cst7
Cfap54 Tet1 Hipk2 Thbd Myh11 Scn10a Arfgef3 Reck Gm5898 Slc16a12 Ehd2 Sult1a1 St8sia6 Lcor Klf12 Zfp704 Igf2 Wnt4 F13a1 Ifi30 Adamts17 Arhgap21 Prex2 Flna Zfp46
Crlf3 Tbc1d1 Rassf8 Gm1043 Myof Abca9 Itpr2 Ak9 Vsir Cdkn1c Mrc1 Fat4 Dst Selplg Myo18b Atosa Golgb1 AW011738 Inpp5d Pcolce Naaa Olfml3 Hfe Il1rl2 Gm14296
Plce1 Kif5c Mrc2 Spp1 Zbed6 Baz1b Trabd2b Hp1bp3 Dnah5 Mgp Kif1b Zic2 Elf4 Man2b1 Col5a2 Epha6 Kif5a Tlr9 Klhdc7a Per2 Itpripl2 Kirrel2 Tfcp2l1 Angptl2 Fn1
Lmod1 Ppihl Zfp462 Anpep Svep1 Gusb Pgm5 Timp3 Islr Scn5a Prelp Hyal1 Tnfrsf18 Rtp1 Gan Dock2 Acta2 Cyp4f15 Dmp1 Heph Xdh Cped1 Nhsl1 Itih5 Notch2
Sptbn1 Epb41 Tgfbi Ctsc Cacna1d Phtf1 Itgax C1qtnf1 Axl Shc3 Zfp618 Zfp236 Cfh Colec12 Gpnmb Evc Cd200l1 Zfp217 Bhlhe41 Cd163 Abcc4 Slc13a5 Edn3 Erdr1x Slc6a20a

Study: GSE156936
